Organism: Mus musculus
Source: Enrichr library RummaGEO DrugPerturbations 2025
Set type: genes differentially expressed after treatment with a drug or compound
Resource: https://rummageo.com/

Up-regulated or higher (7):
Ankrd6, Dll4, Fstl5, Hemgn, Lrrtm4, Tanc1, Vwa3a

Gene list: GSE189356 3 V 1 DEXAMETHASONE MOUSE
Study: GSE189356
